Silenced gene: IFT172
Species: Homo sapiens
Database: CM4AI KOLF21J CRISPRi Gene Perturbation Atlas, Harmonizome

Up-regulated genes (279):
SYCP3, TPH2, HRH1, NFE2L1, UGT1A8, FAIM2, PLCB2, ATXN2, HSPA1L, PKD2L1, HLA-DMB, ATP2B3, ZFP64, ISM2, CLEC18A, TLE5, TERF2, DPH3, DGAT2L6, WNT8B, ZBED6, WNT9B, ADAM21, CADPS, KCNK3,
FRMPD2, PLGLB2, RND2, ANKRD55, C9orf152, CCDC194, OR2A7, TAF9B, BARD1, RHBDL1, GGT6, GRPR, FBRS, GOLGA8T, BTBD3, GDPD5, BRINP3, GNGT2, TM4SF20, KANK3, SLC30A4, JAML, CDHR5, STK25, POLB,
MRPL52, GPR83, SPX, TPSB2, ALS2, EGFLAM, GGN, MNAT1, HCRTR2, KCNJ2, SDF4, ARCN1, GOLGA6B, AMDHD1, GYS2, MORN5, GIMAP8, GK3, GBP6, C19orf67, PIWIL1, CIROZ, GOLGA8R, DYNAP, CALM1,
SHE, MAB21L4, WBP1L, BEAN1, S100A1, MAPK8IP2, OTOR, CCDC87, PTGS1, LRRIQ4, LGALS7B, TSPO, PIK3C2G, CPHXL, ITK, ZFP2, IRX3, A3GALT2, TDRD1, SMURF2, FAM194C, HDAC11, TNFRSF13B, STAP1, SULT1A1,
PPP1R3A, ADGRA1, RAI2, GATD1, ZBTB16, GPR37L1, DAND5, EFCAB9, TAF1, HNRNPAB, CDK11A, ANKRD62, KLK4, C9orf40, GHR, CD70, BCL3, BBOX1, MAOB, LDAH, FSHR, SERPINB5, FMO1, GATA6, PRDX3,
WSCD1, PLB1, ASCL2, G3BP1, ACTR3C, ETV7, FAM240A, GBA3, RGMA, ALOX15B, KCNA6, PCDHA8, ITGAL, TAGLN2, CPA2, PMM1, TRPM8, CNKSR3, LOC122539214, CLCN1, SFXN3, CCDC86, KIF4B, PIK3R6, LGR5,
PRKAA1, CCL5, PGM5, ACE2, CELA3A, RNF113B, YWHAE, CKM, BET1L, FZD4, PADI1, OR4E2, CLDN23, DNTT, TMPRSS7, GJB5, LRRK2, GPR34, ECEL1, KLHDC1, RSPH9, CDH5, TSPAN9, SYT9, ADH1C,
PCDHGA12, ITGA10, LRRC74A, SCRG1, NTRK1, NF1, TCEA3, POU3F2, SPMIP8, OIT3, MYL9, LYZ, TRPV4, TRPV6, EVA1C, LY6G6C, NCS1, PIGF, SAA2, YPEL2, TGFBRAP1, NAA11, VSIR, KRT80, IL17D,
GPR107, HERC6, CLEC4A, RIOK3, RGPD4, MAGEB17, ERMN, WT1, STX11, NHLRC1, MR1, ADORA2B, DPPA3, TDRD6, DUXB, ABRA, GRIN2D, C2CD4C, P2RX2, TMEM232, C6orf163, SH3GLB2, NBPF8, GALNT18, UBAC1,
AVPR1A, TWIST1, UTS2R, SYNPR, SH3GL1, TRAPPC6A, SDC4, OR10AG1, LTBP2, CST11, KRTAP4-9, RSPH10B, PRDM7, CNBD2, KLK11, NR4A3, LCN10, SLCO2B1, ZXDC, SAMD15, KLF9, DGKD, ENPP3, TRIM67, LRTM3,
CTSF, DCAF4L1, SUSD2, GH2, SMURF1, WDR73, PRSS55, C6, ERV3-1, MXD4, GLE1, ITGA8, GAD1, SPRED2, FMNL3, TDRD15, KLRF1, MAP3K19, TCEA1, SCRT2, SURF4, ARHGDIB, ZNF280D, TEX38, EPX,
XCL1, GABRG1, ZC3H11B, MED22
